SDK2
Homo sapiens, Harmonizome dataset LINCS L1000 CMAP CRISPR Knockout Consensus Signatures

sidekick cell adhesion molecule 2. The protein encoded by this gene is a member of the immunoglobulin superfamily. The protein contains two immunoglobulin domains and thirteen fibronectin type III domains. Fibronectin type III domains are present in both extracellular and intracellular proteins and tandem repeats are known to contain binding sites for DNA, heparin and the cell surface. This protein, and a homologous mouse sequence, are very similar to the Drosophila sidekick gene product but the specific function of this superfamily member is not yet known. Evidence for alternative splicing at this gene locus has been observed but the full-length nature of additional variants has not yet been determined. [provided by RefSeq, Jul 2008] (NCBI Entrez Gene Database, 54549)

Link: https://ncbi.nlm.nih.gov/gene/54549
Set type: gene perturbation
Association: gene-gene associations by differential expression of gene A following perturbation of gene B
Measurement: gene expression by L1000 assay

Increased expression (250):
S100A8, CSTA, S100A9, TACSTD2, S100A2, KRT17, RGCC, CDH3, KRT7, CYP4B1, CA2, KRT14, EIF2S3, KRT5, CXCL8, ANXA3, LTF, PERP, REEP5, ARPP19, SLPI, DNAJA1, CTSH, CASP2, GABRP,
CP, NMD3, CCL14, MMP9, DNAJB9, CXADR, TPM4, PODXL, ADM, TNFSF10, EXOC5, H1-2, TP63, NCK1, KRT6A, BTG3, GJA1, KRT13, MECOM, TIMM22, AMIGO2, DKK1, UPK1B, IDE, FTH1,
KRT15, FXYD3, ALOX5, H2BC5, ANXA1, GAPDH, LITAF, TFRC, PMAIP1, PPL, GNA13, EIF5, CNTN1, PRNP, TMPRSS4, SNAI2, CSRP2, GRB7, CITED2, WFDC2, HSPA1A, KRT23, SERPINB5, HSP90AA1, HACD3,
PAX5, AZIN1, NCF2, DUSP10, SLC31A2, PLXNA1, SLC6A14, NAMPT, CEACAM8, CCDC6, HTRA1, TRIM29, VTCN1, KRT81, BCL2A1, EHF, GPR87, ZNF281, EZR, TRAM1, GADD45A, AUTS2, IER5, GADD45B, MS4A1,
CYB5R4, MYO1B, MAPK6, KPNA4, RAB9A, SLC2A1, GPRC5A, B4GALT1, EREG, S100A12, ADAM10, SLC14A1, CD55, PRKAR2B, S100P, MUC16, STOM, ATG5, GLUL, CD14, CD44, LYRM2, MNDA, MMP11, ABHD17B,
PIK3CA, MET, SLC38A2, MKNK2, CEBPB, GNAS, CST1, NFE2L2, GOLT1B, S100A7, PEA15, EYA2, DEFA4, LAMB3, MMP8, PPP4R3A, RIN2, OSER1, AQP3, CD9, TNS3, POU2AF1, SERPINB2, VEGFA, CXCL10,
COPS2, PLS3, PDCD10, GABPA, GTF2I, HSPA8, FOXO1, UBA6, AIM2, USP15, CHMP5, KLF5, USP25, YAP1, NFYA, FOXG1, CHI3L1, DBT, CSGALNACT2, KDM6A, MMP12, DSP, KRT19, DIPK1A, NVL,
SNX13, PLEKHF2, ITGA6, SSR3, MNAT1, KLK10, CD59, LSM12, ATP6V1C1, PLAAT4, STAM, G0S2, EGR1, H2AC6, SPRR1B, HSPH1, MIR22HG, CDK14, NFKBIA, BIK, BPI, ITGAM, RSRC2, RFTN1, MDM2,
MED21, ELOB, SCGB2A1, BCAT1, CLEC2B, PTK2, PLK2, PDP1, DLD, DDIT3, PPP6C, CCNA2, CD58, SELENOT, TMOD3, SOX4, ASAP1, KRT10, RASGRP1, SAT1, MAB21L1, MICB, FPR1, TREM1, C21orf91,
RGS20, CDC42SE1, ETS1, RAB23, E2F5, SEMA4A, CNN3, BAG2, MDM4, MEIS2, USP34, SCARB2, GLUD2, MAPK14, ACTA2, MBD2, TWSG1, GRAMD2B, OSBPL3, MARCKS, TCN1, HSPA4, FOLR1, CLEC5A, TIMP3

Decreased expression (250):
MBD1, TFF1, CHEK2, MAP7, PRUNE2, CXCL14, PCSK1, PDZK1, CEBPA, IGF1, DACH1, EPB41L3, CD36, SRPX, ALDH1A1, MT1E, AKAP7, RPS4Y1, SERPINE2, PLA2G2A, FABP1, ACAA2, IL13RA2, SIRT3, PTPRN2,
ABCB1, XYLT1, GOLGA8H, TFF3, CHRDL1, NID2, KRT20, GLOD4, JAM3, CLCA1, PFKL, KCNJ16, ATP8A1, DLK1, CXCL12, FHL1, ITM2A, TSPAN8, ZBTB20, CDC20, NBL1, SLC26A2, SCG5, TSPAN13, JCHAIN,
AKR7A3, NCAM1, RNASE6, REG3A, AQP1, NTRK2, AKR7A2, NEFH, NDN, ACADVL, MUC2, MT1F, CYBA, LAGE3, STK10, PDGFRA, PDE4D, AKAP12, QPCT, GAL, PDGFRL, EFNB2, NPTX2, SPINK2, ENPP1,
DHRS11, PBX3, CD320, SLC46A3, LGALS4, VKORC1, TLE4, DEFA5, RBPMS, ECM1, MT1H, CEACAM5, AMACR, ABCA5, VWA5A, DNAJC12, PTPRD, FBLN5, CDH2, CLU, MTMR11, PCK1, PPARG, MTUS1, ZSCAN18,
MT1M, PDGFD, FGFR1, HMG20B, TTC19, SPINK1, NUP85, CDH17, DCXR, MGP, COL14A1, CPS1, ABCA8, UGT2A3, SCUBE2, RHOBTB3, ALDH1A2, MGLL, CASP10, EPHX2, TECR, CYP3A4, SIDT2, HLA-DPA1, CTSK,
LGALS3BP, GOLM1, NOVA1, CCNF, PRKACB, NPY1R, ACE2, DIXDC1, RNF43, HEPH, RGS1, CYP3A5, CPVL, CPB1, RNASEH2A, LTBP2, BIN1, ANXA13, PNKP, SACS, SLC37A4, EIF1AY, SERPINB6, ADGRG2, CGA,
ABHD2, ZFP36L2, ATP10B, PON2, KLHL21, GIPC2, LANCL1, KBTBD11, AGT, HACL2, LPGAT1, SLC25A20, MT1HL1, SCGB2A2, CNOT7, MAGED1, LONP2, RETREG1, KCNE4, CHMP6, DEFA6, MMRN1, CHGB, USH1C, UNG,
RET, CLDN3, SMTN, CDCA4, ERLIN2, TSPAN12, CXCL5, GPX3, HTATIP2, DNASE1L3, TBX3, ACAT1, CALCA, PRIM1, ERAP2, BIRC5, HERC5, RRBP1, SLC3A1, HAUS7, GSTT1, IGFBP5, CPT1A, KIF15, PBX1,
LACTB2, PIMREG, GLB1L2, TIMP4, REEP1, PPP2R1B, TTC39A, TPSAB1, NAT1, FAM111A, GPA33, PDLIM3, ARID4A, TRIP13, UCHL1, NTS, NUCB1, CRABP1, MT1G, DDHD2, LIPG, FAR2, CEP15, PFAS, TRIM28,
ARB2A, GSTA4, NME4, ELAPOR1, IKBKE, COL1A2, FOXM1, PDK4, SCGN, NEFM, SLC39A14, COX15, IMPA2, BCAP31, JPT1, IGFBP4, ANP32E, ATP5MC2, NR1I2, EPHB2, A2M, HMGCS2, UGT2B17, MYB, KIF16B
